Set: BRD-K25426017
Species: Homo sapiens
Database: Harmonizome dataset LINCS L1000 CMAP Chemical Perturbation Consensus Signatures
Set type: small molecule perturbation
Association: gene-small molecule associations by differential expression of gene following small molecule perturbation
Measurement: gene expression by L1000 assay

Increased expression (242):
TIMM17B, RAD21L1, SLC12A6, CDC42EP3, KCNH6, WNT2B, FTH1, FPR2, APOBEC3A, NABP1, ERBB4, SARS1, NLRP3, FBXL4, PRKCI, SLCO1B1, SOCS2, TCEAL4, RPH3A, PCDHA2, ATP8A2, HECW1, FPR1, ACOXL, AUTS2,
GFI1B, PSG1, TRMT44, C2, SLCO1B3, RGN, PHACTR1, YARS1, FUT8, STS, DLGAP5, TP63, IMPG1, ITGA8, SEM1, XIAP, MAGEC3, KIAA0232, RCAN2, CYP4B1, S100PBP, SPRR3, MEST, DNAJC13, PPIA,
BCAT2, TASL, LECT2, KIF26B, F9, C9orf78, MAN2A2, COL16A1, CFHR4, ANGPTL3, MAML3, IDO1, EXOC6B, RNF44, NACA4P, PATZ1, PTGER2, GYPE, STAP2, PID1, THSD4, FUT1, SPATA6L, ISL1, HOXD1,
SPTA1, MEGF9, IL26, MEIS1, CDC42BPA, GABRR1, ADH1A, FGF7, EHD3, TES, IL1RN, C5, IPCEF1, MED13L, FAT2, KRT6A, AFM, APOL6, C4BPA, MROH7, SYCP1, FCAR, ADH7, CRISPLD2, RPS24,
TESPA1, RBM8A, CYP4F3, HMGXB4, FOXA2, VGLL3, SERPING1, IL12RB2, ANGPT1, ZMYM4, IQCB1, ADAM30, AVEN, URB2, KRT24, SUPT20H, SYNGR1, PURG, UBE2G1, KCNB2, SLC22A1, ZNF148, CHRM2, PDZRN4, FAM30A,
CRHBP, CBX7, SLC10A1, KCNK3, KRT13, POLR1F, SYN3, SLC38A4, NSD3, PSG7, TULP2, GNPAT, KRT5, ADH5, NEK1, ARID3B, CHRM3, PTPN13, FGL1, SCGB1A1, MYLK, GLRA3, KMT5B, P2RX1, PTH,
LRRC8D, TAF5L, APOA2, PSMD5, EGLN2, BTF3P11, OR10H3, CALB1, MAP2K4, MID1IP1, SERPINB2, KLKB1, LILRA2, HAO1, SOX15, KCNMB2, NT5M, PTPRG, PAPOLG, NRG1, MSX2, TNIP3, SLC15A2, GADD45A, N4BP1,
NACAD, BCL2L14, CFL1, CREB3L1, SERPINB1, PCGF3, YTHDC1, OBI1, SLC6A1, MTUS2, SDC1, ATXN10, KCNJ15, IL1B, TEX12, NLGN4X, AHSG, GMEB2, SLC2A2, EHHADH, GUCY1B1, KRAS, AKAP10, ZP2, MAML1,
DHPS, ZNF24, TLR5, WWC3, IL36G, STK17B, PPP1R11, SP4, SLC34A1, ADAMTS1, CXCL2, IL24, RPS6KC1, APOB, LIN28A, ATP11B, ANKRD13C-DT, HERC3, ZNF287, KIF3C, ZNF574, NSUN7, CYP2C19, SOS2, TARDBP,
RFX7, NR1H2, RECK, RIPOR2, PPP4R1, AMACR, LIPC, DOCK5, TRMT1L, KCNJ2, IL1A, UNC5C, PRL, PTP4A3, MIS18BP1, PI3, F10

Decreased expression (229):
PFKFB4, SCCPDH, SLC25A20, PCDHA5, APOE, ETFA, ZDHHC14, EDN3, GDNF, NKX2-5, TIMP2, STK25, CYBRD1, KIR3DL1, ILKAP, POM121L2, PLXNA3, STARD3, CST6, PRPSAP1, COL9A3, MSX1, GNAI2, SEPTIN2, KCNA4,
IRF5, MIA, IGFLR1, GLP1R, ADTRP, SYNGR2, HTR5A, HTR1D, FOXE3, FBXW10B, CHRNA5, CS, SLCO1C1, GLRA1, NOS3, PCDHB3, TESC, MARCHF5, SLC67A1-AS, ADAM15, MAPK3, MTCH2, PLEKHA1, ZNHIT1, CCL22,
RER1, ORMDL2, DNAJC10, KCNH4, AQP7, ZFYVE21, PDCD6IP, GCK, ANKLE2, NDUFA10, DLST, SPHK1, RETREG1, ARF5, KCNK7, SP110, PROCR, IL3RA, ZNF440, CDK3, EFNA3, LORICRIN, PIP5K1A, RHOC, SEMA4G,
CCL2, TPSG1, CIB1, PCDHGB5, FOXN3-AS2, HEXA-AS1, FKBP5, MARK2, DEF8, BZW1, ABTB2, FLVCR2, PHYH, RAMP1, PDCD6, GUCA1A, GPS1, HSD17B2, ATXN2L, NOD1, SLIT1, SLC35G2, RETSAT, MXD4, SIRT6,
CIB2, SDC2, PDE6D, LAIR2, RAB40B, KIF25, CD59, GUCA2B, FAR2, PPIEL, MBTD1, SLC25A1, CD34, ACSBG1, PRPF39, POLR2J, SEC14L4, RAB5IF, RBMS2, ACADS, FPR3, ACE, CRIP1, BLTP2, CTNNB1,
CCL1, FUS, MUSK, PDK4, GINS4, DLL3, CD209, GCNT3, ATP6V0B, MMP11, ZNF771, P2RX2, H2AC25, GIGYF2, ATG4B, SFRP1, HNF4G, ZNF207, ACOT11, EMD, STX12, CCDC30, UCKL1, NCAPH, GDE1,
KRTAP1-3, CMKLR1, AP1B1, PPP4C, PSMD8, IQCK, AGPAT3, PARD6A, SHTN1, SULT1A1, TCIRG1, PASK, PEX16, CORO1C, SLC5A4, PLCG1, IL17RB, PDE2A, GPR173, C2orf72, GRTP1, RNF24, CIDEA, PPCS, SLC17A5,
PTP4A1, RHPN1-AS1, SIGLEC7, HDAC11, ARL5A, CREG1, PCDHB12, SGK2, ACO1, PSPN, USP18, ATP6V1F, SS18L2, NR1H3, OAZ1, PPP2R2D, HCRTR1, DHRS2, IL17RC, AMHR2, ACP5, CHCHD2, CHRNA6, DGAT1, SULT1A2,
GOLM1, NAAA, NTAN1, DNAJC7, ENDOU, UQCRC2, ST14, AP4M1, S100A4, MATN4, NFIB, ACSL3, ALDH18A1, PLP2, DCSTAMP, DGCR6L, SRGN, LAMA1, COPS8, GALNT12, FLNB, ARMC7, COX8A, LGALSL, DIO2,
MAP3K10, PLA2G7, LOC202181, UBE2M
